SOX9 OE MOUSE GSE34060 CREEDSID GENE 2743 DOWN
Mus musculus (genes given as human orthologs), ChEA3 benchmark signatures

Content: genes that go down after a single transcription factor is knocked out, knocked down or overexpressed (GEO study)

Genes (177):
ACAP1, AIM2, AMY1A, ANG, APBB1IP, ARHGAP15, ARHGDIB, ARHGDIG, ASNS, BANK1, BTK, CABP2, CCKAR, CCL5, CCR5, CD180, CD19, CD2, CD22, CD28, CD37, CD3D, CD3G, CD4, CD48,
CD52, CD53, CD69, CD74, CD79B, CD93, CELA3A, CHAC1, CMAHP, COPZ2, CORO1A, CR2, CRELD2, CST3, CTSS, CUZD1, CXCR4, CYBB, CYTIP, DAP, DGKA, DOCK10, DOCK2, DPT, EDEM1,
ELL2, ERO1B, ERP27, ETS1, FCMR, FCRL1, FKBP11, FLI1, FXYD5, FYB1, GAL, GAMT, GATM, GBP4, GGH, GGT1, GIMAP3P, GIMAP4, GIMAP6, GMFG, GNGT2, GOLT1B, GPR171, GPR174, GPR18,
GPR183, GPR65, GRAP2, GZMA, H1-2, HYOU1, IFIT3, IGKJ1, IKZF1, IKZF3, IL1B, IL2RA, IL2RG, IL7R, INPP4B, ITGA4, ITIH4, ITK, JCHAIN, KLHL6, KMO, KRTCAP2, LAPTM5, LAT, LCP1,
LCP2, LEF1, LSP1, LY86, MEF2C, MNDA, MS4A1, MSN, MSRB1, MT2A, MYC, NCKAP1L, NKG7, OSTC, P4HB, PAX5, PDIA2, PDIA6, PLAC8, PLEK, PRDX4, PRKCQ, PRSS1, PRSS3, PTPN22,
PTPRC, PYHIN1, RAC2, RASGEF1B, REEP5, REG3A, REG3G, REL, REXO2, RGS1, RGS10, RIPOR2, RPS27L, S100A9, S1PR1, SAMHD1, SATB1, SDF2L1, SEC11C, SEL1L, SELENOS, SELL, SERP1, SERPINI2, SLA,
SLAMF6, SLAMF7, SLFN5, SP100, SP110, SPCS3, SRGN, SSR3, SSR4, ST8SIA4, STAP1, STK17B, SYCN, TFF2, THEMIS, THY1, TMED3, TMED6, TMEM97, TRAM1, TRAT1, TSPAN13, TXK, TYROBP, VTN,
XCL1, ZBP1
